Organism: Rattus norvegicus
Source: Enrichr library TG GATES 2020
Set type: genes differentially expressed in rat or human cells and tissues after a compound
Resource: https://toxico.nibiohn.go.jp/english/

Genes (201):
Abca8a Abcb1a Ablim3 Acat2 Acss2 Adh4 Akr1b15 ALDR5 Aox1 Por Arhgap26 Arl13b Ascc3 Asic2 Asph Atf4 Atxn7l1 Bcl2l1 Bcl2l11 Bmf Boc Btg2 Ca3 Cacna1d Ccng2
Ccnl2 Cdc50b Cdh2 Cfl2 Chac1 Cited2 Cnksr3 Cnn3 Cobl Col5a2 Commd1 Corin Cox8b Ctdspl Cyp3a23-3a1 Cyp51 Dhcr7 Dpy19l4 Dusp6 Eeig2 Eml4 Esrrg Fam89a Fdft1 Fgf21
Fitm2 Focad Gadd45b Gbp7 Gcm2 Gnptab Golm1 Gpatch4 Gpcpd1 Gpr155 Gskip Gstp3 Gtpbp4 Hamp Hes6 Hmgcs1 Hnrnpa3 Homer1 Hook1 Hrk Hsp90ab1-ps23 Hspb8 Hycc2 Id4 Ifi44l
Igf2bp2 Insig1 Insig2 Ip6k2 Itga6 Jag2 Jun Kdm5c Kif16b Klf12 Klf6 Krt10 Lmo7 LOC100912093 LOC102547352 LOC102554026 LOC102555400 Lrp1 Lrp5 Ltn1 Map2k6 Map4k3 Marcks Masp2 Mboat1
Mdm2 Meis2 Mknk2 Mpdz Mtor Ncor1 Ndufaf4 Nfe2 Nfe2l2 Nfib Cbfb Nln Noct Nop58 Npepps Nt5e Nup205 Nupr1 Ogt P2ry2 Pabpn1 Pcsk9 Pdia4 Pdk1 Pdp2
Pik3c2a Pik3c2g Pkdcc Pnisr Polr1e Prkra Psat1 Ptprd Ptprf Ptprk Ptprm Ptprs Rab38 Rab40b Ralgps2 Ramac Rapgef5 Rbm39 Rbms1 Rell1 Reps2 Rnf213 Rnls Rpa1 Rps6ka3
Rrs1 Scnn1a Sec31a Senp7 Sh2d4a Slc22a30 Slc35a3 Slc38a2 Slc3a2 Slc41a2 Slc6a4 Slc9d1 Sorl1 Sox6 Spag9 Spata2L Sptbn1 Srxn1 St8sia3 Stau2 Stbd1 Sult2a6 Sv2b Syce3 Syne2
Tbc1d31 Tceal1 Tle4 Tmcc3 Tmem263 Tmem268 Tnfaip3 Tnfrsf12a Trib3 Trim24 Trmt61a Tsku Ttc32 Txnl4b Ubr3 Usp24 Usp9x Veph1 Vps13b Wfdc2 Xpo1 Zc3h4 Zcchc7 Zfand2a Zfp367
Zzef1

Set: 6hr chloramphenicol
